Transcriptome Sequencing Lncmyod-Knockdown Satellite GSE129766 1
Mus musculus, Enrichr library RNAseq Automatic GEO Signatures Mouse

Study: GSE129766
Set type: genes differentially expressed between conditions of a GEO RNA-seq study

Up-regulated or higher (250):
Ero1b, Rtl6, Uggt1, Ranbp10, Smarcad1, Satb2, Col18a1, Inava, Adam10, Kcnmb1, Epha7, Hspa13, Plxnc1, Chtf8, Klhl24, Mmd, Top2a, Zfp951, Egr2, Snx18, Cyp39a1, Abca8b, Grb10, Trp53i11, Pwwp3b,
Rasal1, B3gnt2, Slc16a2, Nup205, Fzd1, Pkn3, Slc38a2, Sanbr, Hsd17b7, Mbnl1, Il1r1, Zfp367, Lzts2, Ipo9, Usp3, Mapk6, Lcor, Manea, Edil3, Cggbp1, 9430038I01Rik, Gng12, Emilin1, Cpeb2, Stag2,
Cers1, Twsg1, Casq1, Synm, Glce, Kif4, Adcy1, Anln, Pls3, Gm20605, Afap1l2, Diaph1, Cald1, Slc25a1, Cyria, Lmo7, Gm14288, Kmt2e, Jam2, Swap70, Slc25a45, Cnot1, Purb, Tmem47, Tsc22d1,
Epgn, Lpp, Ncstn, Capg, Cxxc4, Plin2, Nfkbiz, Ubr2, Kif15, Ghr, Rmnd5a, Cpne4, Adamts4, Vav3, Fam193b, Mtmr4, Ddx3x, Farp1, Xrcc5, Pds5a, Nedd4, Pofut1, Anapc1, Gm42927, Dtl,
Frmd6, Yes1, Ppp1cc, Nkap, Kitl, Plaur, Fndc3a, Pgap6, Frk, Pdcl, Cd7, Ogt, Caprin1, Fgfrl1, Jup, Lrrn1, Traf1, Phldb2, Tln2, Topbp1, Parp16, Esyt2, Tapt1, Jak1, Ap3d1,
Serac1, Pcdhga1, Tnf, Tmem260, Timp3, Diaph2, Otos, Papola, Ikzf5, Specc1, Spaca1, Picalm, Hspa12a, Klhl9, Crocc, Mlh3, Fbxo45, H1f2, Grip2, Setdb2, Dock11, Fam43a, Phf6, Gm8850, Atf2,
Trpm7, Nell2, Il2rg, Ltbp1, Cavin3, Tspoap1, Kat6a, Ro60, 1700034J05Rik, Dennd2b, Flna, Mrm1, Anxa1, Tfrc, Sec24d, Tbc1d32, Yy2, Ttn, Lox, Polr2a, Xiap, Sox4, Ppfibp1, Fn1, Muc6,
Rab8b, Met, Foxh1, Tmem169, Dynap, Gnb4, Ipo11, Xpo1, Tlr3, Fblim1, Ptprk, B230219D22Rik, Ift122, Gm8113, Gmfb, Gabpa, Igfbp5, Pxdn, Dgkh, Oit3, Cyld, Trip10, Atp13a3, Trim46, B130006D01Rik,
Tnc, Ankfy1, Tmsb4x, Arhgap12, Adcy3, Clu, Zfp418, Pcdh18, Megf10, Tmem176b, Kbtbd7, Card11, Thbs1, Arhgap19, BC100451, Elk3, Utp20, Eif5a2, Epb41, Chsy1, Tmem176a, Ranbp6, Serinc3, Ect2, Ptk2,
Vegfc, Cd34, Acvr1, Iqgap2, Ugdh, Cmtm3, Jade3, Shroom4, Vcl, Fam135a, Msn, Tha1, Faxc, Bltp3b, Dnai2, Elmod2, Carmil2, Myo1e, Ankrd44, Il6st, Atp6v1a, Sv2b, Gm21769, Epb41l2, Rfc1

Down-regulated or lower (250):
Aars1, Abcb6, Abcc8, Ablim3, Acta2, Actc1, Actn2, Adcy9, Adcyap1r1, Afap1l1, Aff3, Agpat3, Aldh1b1, Aldoa, Ankmy1, Ankrd1, Arl13b, Armcx5, Arnt2, Asb2, Asb5, Asns, Atp2a1, Atp4a, Atp5f1a,
Atp6-ps, Bckdha, Bex1, Bin1, Bop1, Borcs6, Bub1b, Cacnb1, Cacng1, Calcr, Cap2, Capn6, Capn7, Cbx5, Ccdc3, Ccn1, Ccng1, Cct5, Cdkn1a, Cfl2, Chchd6, Chd6, Chrnd, Clic5, Cnst,
Col1a1, Ctrb1, Cyp26b1, D830030K20Rik, Dclk1, Dglucy, Dhrs7, Dhx32, Dpep1, Dpysl4, Dync1li1, E2f8, Edaradd, Egr1, Eif4ebp1, Eif5a, Eno4, Etfa, F13a1, Farsb, Fbln5, Fbxo40, Fbxw5, Fem1c, Fgf21,
Filip1, Fth1, Gadd45g, Gins1, Glp1r, GM15440, Gm15500, Gm4924, Gm5141, Gm7694, Gm8234, Golm1, Gpx3, Gtpbp10, Gys1, Hadha, Hcfc2, Hmgn2, Hmox1, Hspa8, Hspb8, Idh3a, Iffo1, Il4i1, Inpp5b,
Ints12, Ipo4, Islr, Isyna1, Itm2b, Jakmip2, Jsrp1, Katna1, Klf5, Klhl13, Klhl40, Limch1, Lman1l, Lmna, Lmod3, Lpl, Maged1, Map7, Mcam, Megf6, Mest, Mfap4, Mier2, Mob4, Morf4l2,
Mrgpre, Msc, mt-Co1, mt-Co2, mt-Nd5, Mtbp, Mterf1a, Mthfd1l, Mthfd2, Mttp, Mul1, Mybpc1, Mybph, Myh8, Mymk, Myog, Necap1, Nfic, Ngef, Ngly1, Nln, Nlrx1, Noc3l, Nudt15, Nudt5,
Nup62, Optn, Or6k2, Otog, Otud1, P2rx7, P3h2, Pcyt1b, Pde1b, Pex19, Pfkp, Pgam2, Phgdh, Pkia, Pknox1, Pms2, Popdc2, Postn, Ppme1, Ppp1r3a, Prdx3, Prss46, Psat1, Psph, Ptcd1,
Ptgis, Puf60, Pygl, R3hdml, Rab3il1, Rad21, Ralgps2, Rap1gap2, Rbm34, Rbm38, Reep1, Rgs4, Rpl13, Rpl4, Rplp0, Rps6ka2, Rps8, Scn10a, Sdc2, Serpine2, Serpinf1, Sh3rf3, Shmt2, Slc33a1, Slc37a2,
Slc3a2, Slc5a8, Smpx, Snta1, Sorbs1, Sox13, Sp7, Sparc, Spata18, Spg21, Suclg1, Sult2b1, Synpo2, Sypl1, Syt13, Tas1r1, Tbc1d20, Tent5c, Tfdp2, Tgfb3, Tigd2, Timm44, Tlcd4, Tmco1, Tmem109,
Tmem119, Tmem182, Tmem38a, Tmsb10, Tnnt2, Tpm2, Tpm4, Trib2, Tspan3, Tspan33, Unc45b, Uqcrfs1, Uri1, Vipr2, Vps33a, Wdr33, Wfs1, Wnk3, Wnt10a, Xirp2, Zbtb20, Zfand6, Zfp335, Zfp410, Zfp420
